Gene set: Paraxanthine
Species: Homo sapiens
Database: Enrichr library LINCS L1000 Chem Pert Consensus Sigs
Set type: genes differentially expressed after treatment with a drug or compound
Resource: https://maayanlab.cloud/sigcom-lincs/#/Download

Up-regulated or higher (247):
A2M ACTG2 ADAM19 AFP AGPS AGT AGTR1 AK4 AKAP12 AKR1B1 ANK2 APOC2 APOD ARHGEF6 ATP10B ATP8B1 BBOX1 BHMT C3 CALD1 CALML3 CAPN3 CASP1 CASP2 CAST
CAVIN2 CCL4 CCND2 CD200 CD69 CD74 CD93 CDC45 CDHR1 CEACAM1 CEACAM5 CEACAM6 CEACAM7 CEBPD CEMIP CFB CFI CHGB CLDN8 COG7 COL6A3 COPS7A CREB3L1 CRELD2 CST7
CTSG CX3CR1 CXADR CXCL1 CXCL12 CXCL2 CXCL3 CXCL8 DACH1 DAXX DCTN4 DEFB1 DES DIRAS3 DMBT1 DNAJB4 DPEP1 ENPP2 EPHB2 F3 FABP1 FABP5 FABP7 FAM107A FAM171A1
FCGBP FERMT1 FGF1 FHL1 FKBP10 FMO2 FRMD4B GAS1 GASK1B GBP1 GJA1 GNA13 GNAI1 GNAS GOT2 GPA33 GPM6A GPM6B GPR171 GPX2 GRIA2 GTF2H3 GZMA GZMB HEY1
HIGD1A HLA-DQA1 HMGB2 HNRNPA3 HP1BP3 HSD11B2 HSD17B10 HSP90AA1 ID3 IDO1 IER5 IFI44L IFNG IKBKE IKZF1 IL17RB INPP5F INSM1 ITIH2 JAG1 KCNJ2 KLF4 KRT5 LAMA4 LCN2
LCP2 LGALS3BP LGALS4 LONP2 LRRC17 LRRN3 LSM5 LTF MARCKS MCL1 MCM2 MCM5 MEIS2 MPO MT1E MT1F MXRA7 NASP NBL1 NEBL NNAT NOLC1 NOP56 NOX1 NPIPB3
NR2F1 NR2F2 NR4A3 NUP210 NUSAP1 NVL OPHN1 P2RX5 P2RY14 PADI2 PCLAF PCNA PCYOX1L PDE4B PDE4D PDLIM3 PDLIM5 PHLDA1 PID1 PIGR PLAT PLN PMAIP1 PRTN3 PTGER4
PTN PTPRD PTPRN2 PTPRO QDPR RANBP1 RBP1 RCAN1 RELN RGS1 RHOBTB1 RNASE3 RNF125 RNF167 ROBO1 RRM1 RTN2 RUVBL2 S100A2 S100A9 SCD5 SCGB2A2 SCNN1B SERPINA1 SERPINA3
SERPINB2 SET SFRP1 SH3BGR SLA SLAMF7 SLC12A2 SLC16A2 SLC25A12 SLC44A4 SNAP25 SNRPB2 SNRPG SOCS2 SORBS1 SPARC SPATS2L SPOCK2 SRGN STOM SUCLG2 TARP TCN1 TFCP2 TGFBR2
TGFBR3 THBS1 TMEM176A TNC TNFSF10 TOX3 TPM4 TRAP1 TSPAN3 TSPAN7 TTN TYMS UBE2C UBL5 UCK2 UTP14A VIL1 VSNL1 ZBTB20 ZNF160 ZNF611 ZNF721

Down-regulated or lower (245):
MAGEA12, COMP, CYP26B1, TPD52L1, EPB41L4B, TPSB2, CYP1B1, AKR1C3, ISG15, CRISPLD2, MGRN1, GNA11, TBC1D9, IRF7, MAGEA6, CHST11, PRKCI, SLC7A7, IFI6, TXNRD1, LMO3, SORL1, PMM2, LPCAT1, SDC2,
SLC6A8, SLC1A1, APLP2, MARCKSL1, TSPYL5, CD9, RRS1, TNS3, CPVL, MMP2, PLEKHM1, COL6A2, PAFAH1B1, ORMDL2, TCIRG1, CLIC3, G0S2, KANK2, MALL, IARS2, SHB, SEPHS2, ITGB5, ADGRE2, TPSAB1,
SLC5A6, RHOF, SLC26A2, CERS2, BAD, GSE1, IL1R2, WDR13, SREBF1, CRIP1, TIMM9, VGLL4, FADS1, SLC12A7, COL2A1, CHI3L2, RBM47, ACADVL, ALOX5, IL13RA2, WDR45, TIPARP, SLC38A6, NUDT11, POU2AF1,
RUNX3, NPC1, PLAAT3, PSAP, EZR, EXT1, ALCAM, NCOR2, SSBP2, SLC25A6, CD40, GULP1, HLA-DQB1, TMEM135, IFI30, MAGEA3, ANGPTL4, BCAP31, CHRDL1, F13A1, ITSN2, STC2, CLDN10, GPR37, RETREG3,
ADGRG2, BCL2L1, GALE, SMAD7, IMPA2, ABCC3, VPS72, IGFBP2, ITGA3, MAGEA1, AURKB, TIMP1, LPIN1, FHL2, CAMKK2, E2F8, CLGN, RBM38, CYB5R2, THAP11, KRT19, NXN, GAS7, LIMS1, NKX3-1,
SCAND1, CADM1, NDC80, HMGCS1, MYBL1, TSPAN4, GPX3, FAM13A, CPT1A, GRB14, CD163, TTC39A, GPER1, RAP1GAP, SPATA2L, ZNF217, COL18A1, STK3, FBLN2, FADS3, MAP7, RMND5B, CD1E, PLD3, SULT1C2,
IGFBP6, CHST15, AMIGO2, SC5D, SIDT2, LAMB3, HSPB1, GCHFR, TAX1BP3, TRAPPC3, PPM1A, ST3GAL5, ENAH, TRIB3, SCRG1, TFAP2C, KRT18, SLC14A1, MFHAS1, ANXA4, MMP7, ETNK1, TMEM70, HGSNAT, CSTB,
PDE10A, HMG20B, PIEZO1, TSC22D1, SQLE, HILPDA, NPTX2, SLC67A1, CDK19, CYBA, FTH1, LYPD1, CCDC92, CCL2, GSPT2, FKBP1B, SPINT2, KRT8, RAP1GAP2, DAPK1, HOXC6, TM7SF2, LMO4, LCK, DPYSL2,
CDIPT, MYO6, PHLDA2, LTBP3, UPP1, DGKZ, QPCT, SERPINB9, PPL, DNAJA3, HPCAL1, FAM169A, LBP, ITPR3, AGR2, MBOAT7, KRT7, DHCR7, TM4SF4, G6PD, CTSZ, GPX4, DRAM1, SERINC5, CEBPB,
CRIP2, CUX2, WASHC5, PDGFA, EMP3, INSIG1, EPS15, MGAT4B, EFR3A, KCNK1, FADS2, SOX9, IGFBP3, EEF1A2, SLC30A1, SNX7, BST2, DPP4, MAPK9, ADA
